Organism: Homo sapiens
Source: Harmonizome dataset NIBR DRUG-seq U2OS MoA Box Gene Expression Profiles
Set type: drug perturbation
Association: gene-drug perturbation associations by differential expression of gene following drug perturbation
Measurement: gene expression by RNA-seq

Increased expression (43):
PFN1 PPDPF GAPDH CDC20 ADRM1 TRIM56 GRINA PEF1 RHOG COPZ1 LMNA MAPK12 IMPDH2 POLR2I SPOP RPS15 TMEM258 PSMB6 RPP21 NSMCE1 TRAPPC1 FAAP20 TBCB RPL31 KRT81
IDH3G NDUFS5 DNAJC11 RAB13 ANAPC5 PTPRA NDUFV3 TINAGL1 LGALS1 PGP KEAP1 EIF5AL1 WNT4 SNRPG PSORS1C1 UCK2 HSPB1 TYK2

Decreased expression (142):
RPS12 RPS17 ACAD9 PTPRJ JPT1 GNL3 RPL27A XRN2 RPL30 COPS4 KIF4A GUF1 SAC3D1 KTI12 RPL12 UNG RPL23A RPL37 MCCC2 RPL19 PRRC1 OLA1 IGHMBP2 COX6C RRP12
SNRPA1 RPS4X ADAM9 YIPF5 PRRC2C NFKBIA ALKBH4 IFFO2 NME1-NME2 VMA21 PIK3IP1 RPL13A TFG GPAT4 RPL9 PSMB1 RPS20 ARF4 COMMD7 MRE11 LSM12 RPS3A VEZF1 SEPTIN2 ILDR2
UNC5B IFT52 TERF2IP RBBP4 LUC7L3 RPL35 PRAME PLEKHM1 PRDX1 IER2 RPS29 UBE3B ARF6 TPCN2 RPL3 COA3 SMCHD1 SELENOH TAOK1 STAT6 DNAJC15 RPS27A KAT7 SUN3 P3H2
ATP5MGL PAPOLA MRFAP1 KRIT1 PARP12 SQLE MRPL21 RPS21 RPS23 R3HDM1 ERV3-1 TMEM41B DPH5 YBX1 RPL36AL NFATC1 DENND4C TPM1 NDUFB9 CCNA2 TXNRD1 NUCB2 BYSL ATP5PF RPS16
CDHR1 RPL27 ATP1B1 LRIG3 CHCHD1 ATP13A3 TUBB6 KIF20B ALG2 LTAP1 TMED3 STMN1 CCDC32 CDC42BPA METAP1 COX7C GPR107 FTH1 IGSF9 NLN PNMA1 CCZ1B RNF130 NICN1 CCT6A
NSD1 LPIN2 TP53INP1 PRELID3A UQCRQ COPRS SMIM20 PGM3 ATP6AP1 COX7A2 NBEAL1 GTF3C2 TM2D2 LYPD1 RPSA LGALSL RPL8

Gene set: BE-36-XE09_10uM
Dose=10uM, 7-benzyl-5-morpholino-6,7,8,9-tetrahydro-3H-pyrazolo[3,4-c][2,7]naphthyridin-1-amine (Novartis, 3288900)
Link: https://pubchem.ncbi.nlm.nih.gov/compound/3288900
